Aristolochic-Acid
Homo sapiens, Enrichr library LINCS L1000 Chem Pert Consensus Sigs

Set type: genes differentially expressed after treatment with a drug or compound
Resource: https://maayanlab.cloud/sigcom-lincs/#/Download

Up-regulated or higher (248):
ABCD3, ABL1, ACKR1, ADAM19, ADAM28, AHSP, AIMP1, ALDH5A1, ALG8, ANXA1, APOH, AQP1, AQP3, ARHGEF3, ASNS, ATP2B4, ATP6V1D, AZGP1, BCAM, BEX3, BEX4, BTG3, CA2, CALML3, CASP2,
CAV1, CAVIN1, CBX6, CCDC86, CCNE1, CD248, CD36, CD44, CD83, CD9, CDC42SE1, CDH1, CEACAM1, CELSR1, CFD, CHI3L1, CKAP4, CLDND1, COL15A1, COL18A1, COL5A2, CPB1, CPE, CRABP2, CRYAB,
CSRP1, CSTA, CTSZ, CXCL13, CYP4B1, DDX60, DEFA4, DEFB1, DSG3, DSP, DUSP7, ECHDC3, ECM1, EEF1E1, EGFL6, EIF5A, ELN, ESR1, FABP5, FAT2, FCER1A, FGFR3, FHOD3, G0S2, G3BP1,
GABRP, GJA1, GLTP, GPATCH8, GPM6B, GPR107, GPR143, GSTM3, GTPBP8, GYG2, HACD3, HBB, HBD, HERC5, HERC6, HSPB6, IFI27, IFI6, IGF1, IL1RN, INPP5F, ISG15, ITGB7, ITM2A, JAG1,
KLC2, KLK11, KLK8, KRT1, KRT13, KRT14, KRT15, KRT16, KRT17, KRT19, KRT23, KRT5, KRT6A, KRT6B, KYNU, LEF1, LGALS2, LSM1, LTBP3, LTF, LXN, LY6D, LYPD3, MATN2, MBOAT7,
MCM10, MEIS1, MFAP4, MICAL2, MT1E, MT1F, MT1H, MT1M, MT1X, MX1, MXRA7, NAT1, NDRG2, NEFH, NELL2, NEO1, NES, NFATC3, NHERF1, NT5DC2, NTRK2, NTS, NUTF2, OPA1, P2RY14,
PAK1IP1, PALLD, PBX3, PDLIM2, PEG3, PERP, PI3, PIK3CA, PIP, PKP1, PLPBP, PLXNC1, PPM1F, PPP1R3C, PRAME, PRPF4, PSAT1, PSMD2, PTGDS, PTN, PVALB, QDPR, R3HDM2, RAB11FIP1, RAMP3,
RBBP8, RBP1, RCAN1, RCN2, RHCG, RPIA, RPS4Y1, RRS1, S100A2, S100A7, S100A8, S100A9, SCGB1D2, SCGB2A2, SCUBE2, SELENBP1, SELENOP, SELL, SERINC5, SERPINA5, SERPINB3, SERPINB7, SERPINB9, SERPINH1, SIK1,
SLC26A2, SLC30A1, SLC39A6, SLC6A14, SLC7A1, SMARCD3, SMC6, SMS, SNAI2, SNX10, SPINK2, SPINK5, SPRR1A, SPRR1B, SPRR2B, SPRR3, STAR, STC1, STEAP1, STEAP3, SUB1, SUSD4, TAGLN, TBC1D9, TBXA2R,
TCF4, TFRC, THAP12, THY1, TMEM106B, TMEM14A, TMEM158, TMEM9B, TNNI2, TOR1A, TP63, TRIM29, TSPAN13, TSPAN7, TUBB2A, TUBB6, UBE2N, VIM, VSNL1, VTCN1, ZNF185, ZNF552, ZSCAN18

Down-regulated or lower (241):
EFNA1, UFC1, ITGBL1, TPP1, IGBP1, SNX11, ERAP2, DDIT4, ATP5MC2, PPT1, AKR1C3, DEPP1, DAPK1, GCC2, ASPH, MTMR11, ERGIC3, PITPNC1, VAPA, SCG5, CHIC2, SLC3A1, PLOD2, ABCC3, EIF4B,
CD55, RHOBTB1, RFTN1, REG1B, LPCAT1, PPARG, COL9A3, APEX1, COX6B1, REV3L, IMPDH2, CDR2, TNIK, SLCO2B1, SMAD7, CAPZB, RNASE1, CSF1R, SLC7A7, PROCR, SPOCK1, RBPJ, RBM5, IFI30, ALDH2,
CD79A, BASP1, TGFBI, MYT1L, LGALS8, TKT, LIMCH1, REG3A, ASS1, PBLD, NRCAM, OSBPL1A, CPM, PNMA2, MRPS2, RGS2, BCR, KRAS, OXA1L, FOXJ3, DAB2, GLS, TBC1D12, NKX2-1, KCNJ15,
BTG1, AMACR, WASHC4, TUBB, DMXL2, HBP1, UGDH, COL1A1, IDH3B, SFTPB, POLR2I, HNMT, EEF1D, CAPNS1, PLK1, CACNA1D, ENO1, FOXG1, EIF5, TCF7L2, CRIP1, UQCRB, SPINK1, HERPUD1, TSPAN8,
KLF6, NPC2, TNFRSF11B, RNF128, FAR2, ZNF22, ADH5, ATP8A1, FXYD5, NRGN, HMOX1, TRAPPC3, IGFBP5, G6PD, TMT1A, NPIPB3, MS4A6A, SAP30, JMJD6, TAC1, COLEC12, SYT17, GOLGA8A, SATB2, REG1A,
TOX, PRUNE2, NRN1, TOX3, PTPRD, STUB1, AMDHD2, FKBP11, GPRC5A, IRS2, SC5D, FAM13A, CHN2, EIF3K, ENPEP, SLC4A4, MPPED2, GPI, MCL1, LMO3, PRR15L, NARF, UBE2I, RSRP1, NRIP1,
PGAM1, GABRA2, TIMP1, PNRC1, PSMB8, ADAMTS5, IL13RA2, TENM1, TNFAIP3, GNAS, PDE1A, VCAM1, RGS16, ALDH1A3, SERF2, GREM1, DDX17, PLN, BAZ2B, RCBTB2, GPC4, ZNF302, SALL1, CDC20, PLSCR4,
PUF60, CDH2, HAUS4, KLHL9, CTSS, SCD, NPIPA1, FCGR2A, TSC22D1, SORL1, CNR1, ADAMTS3, WEE1, PSAP, ALDH1A1, ZFP36, INSIG1, INSIG2, MET, LGR5, PTEN, UBR4, PLIN2, CCP110, PROM1,
TLE1, ATP9A, MRPS16, AKR1A1, FMO3, DDOST, LETMD1, GANAB, HMGCS1, PLAAT3, MGP, SPATS2L, SLC25A6, HSPA8, MSRB1, SMPDL3A, ACOX2, TFPI, HLA-DPB1, TMEM176B, RPL10, ODAM, POU2AF1, EIF3H, SLC38A2,
TAGLN2, EPS8, TNFSF10, SEL1L3, TIPARP, PELI2, OSBPL10, RFC2, VPS13C, PKM, NLGN1, RMND1, TLR4, TLK2, SCN3A, RAPGEF5
